Set: BRD-K48950795_-666_MCF7_6.0_h_10.0_um
Species: Homo sapiens
Database: Harmonizome dataset LINCS L1000 CMAP Signatures of Differentially Expressed Genes for Small Molecules
Set type: small molecule perturbation
Association: gene-small molecule associations by differential expression of gene following small molecule perturbation
Measurement: gene expression by L1000 assay

Increased expression (92):
1060P11.3, ACAA2, ACKR3, ACTR2, ADA2, ADIRF, ADM, AMIGO2, ANXA6, ANXA9, ARL4C, ATF3, AZGP1, BTG2, CD24, CDC42, CDKN1A, CEACAM6, CES1, CFD, CLDN3, CP, CRABP2, CYB5A, CYP4B1,
CYP51A1, DCLK1, DDIT4, DEPP1, DSTN, EFNA1, ELF3, ETS2, EZR, FABP4, FAM13A, FKBP1B, FN1, FOLR1, GABRE, GET1, GPRC5A, H1-2, H2BC12L, HMOX1, HOXB2, HSD17B6, HSP90B1, IER3, INSIG1,
KRT18, KRT19, LAPTM4B, LDLR, LMO3, LTA4H, LXN, MAP7, MCAM, MDFIC, MINDY1, MMD, MMP10, MSMO1, MUC1, NHERF1, PBX1, PDZD2, PEG10, PRKAR2B, RAD21, RARRES2, RBP4, RGCC, RND3,
SCD, SCNN1A, SELENBP1, SEPTIN10, SLPI, SMARCA1, SORBS1, SORL1, SPON1, TFAP2A, TGFBI, TIMP3, TM4SF1, TRIM2, UCP2, VSIG4, VTCN1

Decreased expression (26):
- BLCAP (BLCAP apoptosis inducing factor)
- CA2 (carbonic anhydrase 2)
- CDC25A (cell division cycle 25A)
- CDH2 (cadherin 2)
- GRWD1 (glutamate rich WD repeat containing 1)
- HOMER1 (homer scaffold protein 1)
- IFI44L (interferon induced protein 44 like)
- JADE2 (jade family PHD finger 2)
- KIF14 (kinesin family member 14)
- MYBPC1 (myosin binding protein C1)
- NAT1 (N-acetyltransferase 1)
- NIP7 (nucleolar pre-rRNA processing protein NIP7)
- NOP16 (NOP16 nucleolar protein)
- NPY (neuropeptide Y)
- PCDH9 (protocadherin 9)
- PCM1 (pericentriolar material 1)
- PDGFA (platelet derived growth factor subunit A)
- PPIF (peptidylprolyl isomerase F)
- PTDSS1 (phosphatidylserine synthase 1)
- RPL36 (ribosomal protein L36)
- SEPTIN8 (septin 8)
- TSPYL5 (TSPY like 5)
- ZBTB18 (zinc finger and BTB domain containing 18)
- ZCCHC24 (zinc finger CCHC-type containing 24)
- ZFP36L2 (ZFP36 like 2 zinc finger CCCH-type)
- ZNF593 (zinc finger protein 593)
